# GPR19 knockdown 96h A549

Organism: Homo sapiens
Source: Enrichr library L1000 Kinase and GPCR Perturbations
Set type: genes differentially expressed after knockdown, knockout, mutation or overexpression of the named gene
Resource: https://clue.io/

Up-regulated or higher (300):
ABCC6, ACSBG1, ACTR5, ADAMTSL4, ADGRL4, ADM2, AFAP1, AFF1, AGRP, AKAP5, AMOT, ANKRD36BP2, ANXA2P1, ASMTL-AS1, BCAS4, BFAR, BICRA, BICRAL, BIN3-IT1, BMP8B, BNIP1, BNIP3, BRD1, BTBD8, BTG4,
BTN2A1, C3orf36, CACNA1D, CACNG3, CBLN1, CCDC181, CCDC88A, CCDC88C, CCND2, CD63, CD70, CDC50A, CEACAM4, CELF1, CFAP298, CFAP70, CHRNB4, COA7, COPE, COQ8B, CPN1, CSF3R, CSH1, CSH2, CSHL1,
CYP24A1, CYP4F11, CYRIB, CYSLTR1, DBF4B, DBT, DCAF1, DCC, DCTPP1, DHPS, DHX34, DKFZP434C153, DOC2A, DOP1A, DSTYK, EDN1, EIF3E, ESM1, ETAA1, EXOC7, F2RL2, FAABTP, FAM106A, FAM174B, FAM186A,
FAM20B, FAM222B, FARP2, FBXL18, FBXO42, FER, FGA, FOXD3, FOXF1, FRS2, FRYL, FXR1, GABRA5, GABRB1, GADD45A, GALR1, GALR2, GC, GDF15, GGA3, GOLGB1, GON4L, GPATCH8, GPR135, GRB10,
GRIN2D, GRK4, GTF2B, H3-4, HEATR6, HIF3A, HIPK2, HNRNPC, HS3ST3B1, HS6ST1, HYI, IFT20, INPP5E, IREB2, ITGB1, ITIH3, JCAD, JHY, KAZN, KCNA2, KCNG2, KCTD15, KHDC4, KHNYN, KIF24,
KIR2DL4, KLHL18, KLHL21, LCMT1, LCOR, LIN37, LOC100272216, LOC100287483, LOC441204, LONP1, LRRC40, LUZP1, MATR3, MAU2, MBD2, MBTD1, MED22, MEG3, MEN1, METTL1, METTL9, MGC2752, MIEF1, MLLT10, MMP27,
MNAT1, MPG, MRPS7, MRTFA, MRTO4, MTAP, MTMR3, MTOR, MYB, MYO5A, MYO5C, MZF1, NABP1, NBR2, NCLN, NCOA2, NDST1, NEK3, NFYC, NR1H4, NR2C2, NR2E1, NR3C1, NSA2, NXF2,
OBSL1, OGFOD3, OPN1SW, PABPC4, PCDHA5, PCDHGA8, PDCD6, PDE6B, PDE6H, PDPK1, PKD2L2, PLPPR4, POU2F1, PRPF6, PSG1, PSG11, PTENP1, PTTG2, QRICH1, RAB33A, RAD50, RAF1, RALGPS2, RAP2B, RAPGEF2,
RBMXL2, RFX3, RPL10L, RPL19, RPL3, RPL37, RPL38, RPL6, RPL7, RPL8, RPS3A, RRN3P1, RTCA, RTL8C, SCAPER, SEC24B, SEC31B, SEMA3F, SEMA3G, SEMA4G, SERHL2, SERPINB8, SETDB1, SH3GLB1, SKIC8,
SLC15A2, SLC2A4, SLC38A10, SLC66A3, SLC67A2, SLCO1A2, SLCO1C1, SMIM8, SOX18, SP2, SPICE1, SPIDR, SSH3, STARD8, STRN4, SYF2, SYN2, SYT17, TAF1B, TAFAZZIN, TBR1, TEC, THYN1, TICAM1, TMA16,
TMEM120B, TMOD2, TOB2, TPT1, TRDMT1, TRIM33, TRIP6, TRMT44, TRMT9B, TRPC7, TRPV5, TSPAN2, TTBK2, TUBB4A, TXNIP, ULBP1, ULK1, UNKL, URGCP, UTP25, VEZT, VIPAS39, VPS33A, VWA1, WDTC1,
WIPI1, ZBED4, ZBTB18, ZC3H7B, ZHX3, ZNF132, ZNF205-AS1, ZNF224, ZNF277, ZNF287, ZNF355P, ZNF362, ZNF480, ZNF549, ZNF552, ZNF668, ZNF688, ZNF695, ZNF7, ZNF749, ZNF770, ZNF778, ZNF780B, ZNF787, ZNF79

Down-regulated or lower (300):
NPY2R, NAALADL1, SPHK2, KARS1, PRDX6, ADAM19, CRLF2, NDUFS6, MUSK, PSME4, RMND5B, MIA, ARMC6, TAS2R9, SEPTIN10, LRRC20, UQCRC1, AOC4P, MTHFR, ATP5PO, TUBG2, REM1, ENOPH1, DCTN2, STK11,
TIMM10, CD1C, WDR45, HERC4, PPP2R5D, ELAVL3, ADRA1A, KRT3, ATXN7L1, KCNJ13, LRRK1, EBP, FBXO21, WIPF1, DOCK9, TOLLIP, SLC35F5, CLCNKB, NAGLU, HCG26, WASHC3, LNPEP, ZPR1P1, HAUS5, KDM4D,
SHOX2, OGFOD2, NCAPH, IGHG1, SFT2D2, SYT2, MRE11, SLC6A2, FBXO40, NPAT, MRM1, CYLC2, SMPD1, MAPKAPK2, API5, LBX1, BACH2, CACNA1B, GNB1L, ZNF821, ORMDL2, CBLB, PSMD2, LOC80054, EEF1AKMT2,
OGDH, RAB7A, RFPL3S, CTAG2, SRRT, CSNK1G2, LINC00588, MYL10, RAC3, LOC57399, PPP2R3A, PSD4, SCN1B, PHB2, KIF1C, TNFRSF1A, GLE1, LHX5, ELAC1, COX4I1, MATCAP2, HUNK, LMO7, ZNF696, HERC3,
RGS3, FABP2, RIPOR1, THTPA, CTDSP1, CCL24, SAYSD1, ZDHHC6, CALM1, PCDHA2, CDKN2B, ERAL1, METTL22, POU6F1, RNF2, GPER1, NTRK1, NUP160, FOS, EXOG, WNT8B, KIR2DL2, OR2B2, PAX9, LOC100294145,
SLC13A2, DCAF17, PKN1, LOC646934, LOC254896, MLL4, TEX15, CLCN5, IKZF4, AARS1, CD82, MCTS1, PLOD3, GGTLC2, GLYR1, PTPRC, LMTK2, SF3B3, BCL2, OR7E87P, TRO, ANAPC13, VPS9D1, SLC4A7, TMEM80,
TAF6, UNG, ADCY10, C14orf93, FIS1, CNPY2, RRM1, GNL3LP1, CFAP20, PRKACG, DTX2, ARHGAP11A, AASS, PGK2, APBB1IP, GRTP1, R3HCC1L, ATAD3A, FOXE3, IGLV6-57, HAND2, KRT84, CYLC1, LTBP2, F2RL3,
NDUFA3, MIA2, CACFD1, RMND5A, FAM162A, CNOT1, C6orf47, PDPR, IPO7, SLC18A1, CDHR2, MYF5, CTNS, SLC37A1, STXBP3, MTHFD2L, SCEL, SOCS3, JPH2, ABO, ATOSB, NPAS1, C10orf95, TSR3, EIF2B1,
LRFN3, ZNF157, KDM5C, TRGV5, POLQ, NPPA, TMEM238L, SPP2, TSR2, SMG6, CCDC91, E2F1, TUT7, MAP3K10, LINC01711, PHKA1, CNTN5, CYLD, RECQL5, ZFP37, CTSV, TRBV10-2, EXOC6B, ZBTB7C, UXT,
SLC12A4, MIS18A, CLN5, TMEM109, MAGEB3, PLEK2, DBH, TTLL3, CCNB1, LOC400084, TNFRSF10D, FZR1, ADAMTS20, FBRS, TOX4, TBC1D29P, ATP10A, PIGC, CABP5, ZNF507, DELEC1, INTS6, TEX261, HFE, NDUFA9,
TRIM48, FTSJ1, NTSR1, MSN, RCE1, PMM2, CMKLR1, PDE11A, ADPRM, LCT, KLRA1P, ISL1, PTGER3, PRR16, MTMR1, CD207, SRPK3, IL17A, RRM2, PAQR5, GIT1, CNPY4, AKIRIN2-AS1, UBE2E3, PGK1,
TRIM66, GABRR1, RHBDF2, LRRFIP2, GNGT1, UBTD1, PARP11, B4GALT2, KCNH4, CPVL, PDC, ACADS, DMP1, HRH1, PHOX2A, BARX2, AKAP4, NCAM1, ADGRF1, IZUMO4, CD28, CYP20A1, ADAM2, RAD51D, EXTL3
